Set: RAD51-AS1-ASO_G0245849_AD_07-DEGs
Species: Homo sapiens
Database: Enrichr library FANTOM6 lncRNA KD DEGs
Set type: genes differentially expressed after knockdown, knockout, mutation or overexpression of the named gene
Resource: https://fantom.gsc.riken.jp/6/

Down-regulated or lower (11):
CADM1, RAD51-AS1, MPRIP, SNX7, PID1, ALDH3A2, ALS2, CHKA, FIRRM, DARS2, FBXO42
